Organism: Homo sapiens
Source: Harmonizome dataset Tahoe Therapeutics Tahoe 100M Perturbation Atlas
Set type: drug perturbation
Association: gene-drug perturbation associations by differential expression of gene following drug perturbation
Measurement: gene expression by RNA-seq

Increased expression (100):
- MT2A (metallothionein 2A)
- TMSB10 (thymosin beta 10)
- FTH1 (ferritin heavy chain 1)
- AKAP12 (A-kinase anchoring protein 12)
- HSP90AA1 (heat shock protein 90 alpha family class A member 1)
- GAPDH (glyceraldehyde-3-phosphate dehydrogenase)
- PITPNC1 (phosphatidylinositol transfer protein cytoplasmic 1)
- IGFBP3 (insulin like growth factor binding protein 3)
- VIM (vimentin)
- DOCK4 (dedicator of cytokinesis 4)
- LDHA (lactate dehydrogenase A)
- CXCL8 (C-X-C motif chemokine ligand 8)
- PDE4D (phosphodiesterase 4D)
- COXFA4L3 (cytochrome c oxidase associated subunit FA4L3)
- ASPH (aspartate beta-hydroxylase)
- ERO1A (endoplasmic reticulum oxidoreductase 1 alpha)
- STC1 (stanniocalcin 1)
- PLOD2 (procollagen-lysine,2-oxoglutarate 5-dioxygenase 2)
- TM4SF1 (transmembrane 4 L six family member 1)
- BASP1 (brain abundant membrane attached signal protein 1)
- ITGA2 (integrin subunit alpha 2)
- GBE1 (1,4-alpha-glucan branching enzyme 1)
- GLIS3 (GLIS family zinc finger 3)
- PKM (pyruvate kinase M1/2)
- RPLP1 (ribosomal protein lateral stalk subunit P1)
- DYNC1H1 (dynein cytoplasmic 1 heavy chain 1)
- FTL (ferritin light chain)
- TIMP1 (TIMP metallopeptidase inhibitor 1)
- ACTN1 (actinin alpha 1)
- GPRC5A (G protein-coupled receptor class C group 5 member A)
- FAM107B (family with sequence similarity 107 member B)
- THSD4 (thrombospondin type 1 domain containing 4)
- RPL23 (ribosomal protein L23)
- AHNAK (AHNAK nucleoprotein)
- HSP90B1 (heat shock protein 90 beta family member 1)
- LOC112694756 (uncharaterized LOC112694756)
- UBASH3B (ubiquitin associated and SH3 domain containing B)
- SNX14 (sorting nexin 14)
- SPDYA (speedy/RINGO cell cycle regulator family member A)
- INHBA (inhibin subunit beta A)
- UTRN (utrophin)
- S100A11 (S100 calcium binding protein A11)
- IL6 (interleukin 6)
- TPI1 (triosephosphate isomerase 1)
- GRAMD1B (GRAM domain containing 1B)
- EDIL3 (EGF like and discoidin domains 3)
- HSPA8 (heat shock protein family A (Hsp70) member 8)
- TFPI (tissue factor pathway inhibitor)
- RPS19 (ribosomal protein S19)
- NRG1 (neuregulin 1)
- PFN1 (profilin 1)
- PTPRJ (protein tyrosine phosphatase receptor type J)
- HERC4 (HECT and RLD domain containing E3 ubiquitin protein ligase 4)
- ANGPTL4 (angiopoietin like 4)
- S100A6 (S100 calcium binding protein A6)
- EEF2 (eukaryotic translation elongation factor 2)
- MCL1 (MCL1 apoptosis regulator, BCL2 family member)
- RPS4X (ribosomal protein S4 X-linked)
- SOX4 (SRY-box transcription factor 4)
- LAMC2 (laminin subunit gamma 2)
- MARCKS (myristoylated alanine rich protein kinase C substrate)
- OSMR (oncostatin M receptor)
- S100A10 (S100 calcium binding protein A10)
- B2M (beta-2-microglobulin)
- STK17A (serine/threonine kinase 17a)
- CALM1 (calmodulin 1)
- KYNU (kynureninase)
- P4HB (prolyl 4-hydroxylase subunit beta)
- PYGL (glycogen phosphorylase L)
- NDRG1 (N-myc downstream regulated 1)
- RPL36AL (ribosomal protein L36a like)
- FLNB (filamin B)
- SLC4A7 (solute carrier family 4 member 7)
- DSE (dermatan sulfate epimerase)
- LRRFIP1 (LRR binding FLII interacting protein 1)
- CLIC1 (CLIC family member 1)
- LMAN1 (lectin, mannose binding 1)
- DOCK5 (dedicator of cytokinesis 5)
- POTEF (POTE ankyrin domain family member F)
- ENO1 (enolase 1)
- FNDC3B (fibronectin type III domain containing 3B)
- PRDX1 (peroxiredoxin 1)
- FOS (Fos proto-oncogene, AP-1 transcription factor subunit)
- AGO2 (argonaute RISC catalytic component 2)
- ALCAM (activated leukocyte cell adhesion molecule)
- RPL12 (ribosomal protein L12)
- TNFAIP8 (TNF alpha induced protein 8)
- ATXN1 (ataxin 1)
- CALU (calumenin)
- ACTG1 (actin gamma 1)
- ANKRD12 (ankyrin repeat domain 12)
- DHRS7 (dehydrogenase/reductase 7)
- GRB10 (growth factor receptor bound protein 10)
- EIF4A1 (eukaryotic translation initiation factor 4A1)
- IFITM3 (interferon induced transmembrane protein 3)
- ATP5F1E (ATP synthase F1 subunit epsilon)
- ZFHX3 (zinc finger homeobox 3)
- CYP24A1 (cytochrome P450 family 24 subfamily A member 1)
- SVIL (supervillin)
- SH3KBP1 (SH3 domain containing kinase binding protein 1)

Decreased expression (100):
- TOP2A (DNA topoisomerase II alpha)
- WDR43 (WD repeat domain 43)
- RBM39 (RNA binding motif protein 39)
- TXNRD1 (thioredoxin reductase 1)
- PM20D1 (peptidase M20 domain containing 1)
- NOP58 (NOP58 ribonucleoprotein)
- RPS2 (ribosomal protein S2)
- AP2B1 (adaptor related protein complex 2 subunit beta 1)
- HNRNPU (heterogeneous nuclear ribonucleoprotein U)
- PABPC1 (poly(A) binding protein cytoplasmic 1)
- ZFAND3 (zinc finger AN1-type containing 3)
- KHDC4 (KH domain containing 4, pre-mRNA splicing factor)
- PTMA (prothymosin alpha)
- CCNL1 (cyclin L1)
- PUM2 (pumilio RNA binding family member 2)
- USP3 (ubiquitin specific peptidase 3)
- UBR5 (ubiquitin protein ligase E3 component n-recognin 5)
- ROBO2 (roundabout guidance receptor 2)
- YBX3 (Y-box binding protein 3)
- BCLAF1 (BCL2 associated transcription factor 1)
- MAP1LC3B (microtubule associated protein 1 light chain 3 beta)
- ECT2 (epithelial cell transforming 2)
- PSMD14 (proteasome 26S subunit, non-ATPase 14)
- MIS18BP1 (MIS18 binding protein 1)
- PTK2 (protein tyrosine kinase 2)
- RTN4 (reticulon 4)
- NPM1 (nucleophosmin 1)
- NCEH1 (neutral cholesterol ester hydrolase 1)
- MAP4K5 (mitogen-activated protein kinase kinase kinase kinase 5)
- MATR3 (matrin 3)
- HSPA9 (heat shock protein family A (Hsp70) member 9)
- KPNB1 (karyopherin subunit beta 1)
- EIF3H (eukaryotic translation initiation factor 3 subunit H)
- CENPF (centromere protein F)
- NAMPT (nicotinamide phosphoribosyltransferase)
- TPX2 (TPX2 microtubule nucleation factor)
- TFPI2 (tissue factor pathway inhibitor 2)
- PAPOLA (poly(A) polymerase alpha)
- WAC (WW domain containing adaptor with coiled-coil)
- OLA1 (Obg like ATPase 1)
- SPAG9 (sperm associated antigen 9)
- CALM2 (calmodulin 2)
- ADAM17 (ADAM metallopeptidase domain 17)
- MKI67 (marker of proliferation Ki-67)
- SYNE2 (spectrin repeat containing nuclear envelope protein 2)
- DHX15 (DEAH-box helicase 15)
- RPL37A (ribosomal protein L37a)
- HNRNPA2B1 (heterogeneous nuclear ribonucleoprotein A2/B1)
- HNRNPH3 (heterogeneous nuclear ribonucleoprotein H3)
- RPS12 (ribosomal protein S12)
- ANKRD11 (ankyrin repeat domain 11)
- DENND4A (DENN domain containing 4A)
- NUP153 (nucleoporin 153)
- PUM1 (pumilio RNA binding family member 1)
- CAMTA1 (calmodulin binding transcription activator 1)
- RBM8A (RNA binding motif protein 8A)
- PPP2R2A (protein phosphatase 2 regulatory subunit Balpha)
- PRPF40A (pre-mRNA processing factor 40A)
- ANLN (anillin, actin binding protein)
- BTAF1 (B-TFIID TATA-box binding protein associated factor 1)
- RHEB (Ras homolog, mTORC1 binding)
- CYRIB (CYFIP related Rac1 interactor B)
- MRTFA (myocardin related transcription factor A)
- WTAP (WT1 associated protein)
- HSPA4 (heat shock protein family A (Hsp70) member 4)
- TRA2B (transformer 2 beta homolog)
- HSPA5 (heat shock protein family A (Hsp70) member 5)
- PTP4A1 (protein tyrosine phosphatase 4A1)
- TRA2A (transformer 2 alpha homolog)
- HMGB2 (high mobility group box 2)
- NUP58 (nucleoporin 58)
- DYRK1A (dual specificity tyrosine phosphorylation regulated kinase 1A)
- CRIM1 (cysteine rich transmembrane BMP regulator 1)
- NCOR1 (nuclear receptor corepressor 1)
- EWSR1 (EWS RNA binding protein 1)
- AHR (aryl hydrocarbon receptor)
- DHX9 (DExH-box helicase 9)
- EIF4A2 (eukaryotic translation initiation factor 4A2)
- MORF4L1 (mortality factor 4 like 1)
- LUC7L3 (LUC7 like 3 pre-mRNA splicing factor)
- YME1L1 (YME1 like 1 ATPase)
- BIRC2 (baculoviral IAP repeat containing 2)
- RBM33 (RNA binding motif protein 33)
- PSMA3 (proteasome 20S subunit alpha 3)
- RFWD3 (ring finger and WD repeat domain 3)
- NR4A2 (nuclear receptor subfamily 4 group A member 2)
- ATAD2 (ATPase family AAA domain containing 2)
- NEGR1 (neuronal growth regulator 1)
- FGB (fibrinogen beta chain)
- ATP5F1B (ATP synthase F1 subunit beta)
- NAP1L1 (nucleosome assembly protein 1 like 1)
- HP1BP3 (heterochromatin protein 1 binding protein 3)
- GOLT1B (golgi transport 1B)
- PPP6R3 (protein phosphatase 6 regulatory subunit 3)
- AGFG1 (ArfGAP with FG repeats 1)
- RYBP (RING1 and YY1 binding protein)
- SREK1 (splicing regulatory glutamic acid and lysine rich protein 1)
- TPM3 (tropomyosin 3)
- DLGAP5 (DLG associated protein 5)
- LRRFIP2 (LRR binding FLII interacting protein 2)

Set: CP21R7_NCI-H2030
CP21R7 perturbation in NCI-H2030 cell line (Tahoe Therapeutics)
